ZINC ACETATE 11192 human GSE2964 sample 3590
Homo sapiens, Enrichr library Drug Perturbations from GEO

Study: GSE2964
Set type: genes differentially expressed after treatment with a drug or compound
Resource: http://www.ncbi.nlm.nih.gov/geo/

Up-regulated or higher (217):
RPL35 CHORDC1 GTF2I EGLN1 HSP90B1 MALAT1 RPS6 CNBP CYAT1 HNRNPA1 NUDT3 MTHFD2 SRP9 RPS8 EIF5A MT-ND3 RNF13 PDIA4 DUT CDC42 BANF1 RPS2 H4C3 RRM1 SRSF3
MT2A EEF1A1P9 IGLV2-23 EZH2 HSPD1 SETP4 LOC100510649 PPP4C RPL7 ACTR2 UBB PSMC3 MT1F RPL27 MT-CO2 TXNRD1 PSMB3 RPL13 ASB13 MT-ND2 TMED2 HMGN2 HSPH1 GAPDH RPS5
CD79B EEF1G PRKACB RPL4 ALDOA HMGB2 RPL41 ANP32E RPL22 ST6GAL1 PRDX1 LCP1 TALDO1 LOC100134445 TPT1 SNRPB HSP90AA1 ANXA7 SLC38A2 MYL6 RHOA MIF PARK7 FAM162A PSAT1
RPS29 ERH CD52 MT1X BNIP3 MBNL1 CDC37 RPL3 RPL39 PNRC2 RSL24D1 HMGB1 RPS13 GDI2 RPS23 PSENEN IGLV1-44 HLA-A ACTG1 YBX3 C6orf62 TMX1 NDC1 MS4A1 CXCR4
RPS4X PGAM1 EZR RPL36A RPL13AP6 NORAD HSPA8 RPLP0 EEF2 PMAIP1 RPL34 RPL18AP3 HERPUD1 LOC100506966 RUBCNL RPL37A ALYREF HNRNPA1P10 RAP2A RPS3A DAD1 RPN1 RPL10A ARL6IP1 CBX5
AHSA1 H3P6 IGHG4 ATF4 RPS16 MT1H OAZ1 HNRNPH1 CANX ENO1 BNIP3L MT-CO1 UHRF1 H3-3B STT3A RPS7 RPL23A DDIT4 PRDX5 CTCF BZW1 CBX3 SARAF ELF1 TM9SF2
NPM1 PALM2AKAP2 C19orf48P ACTB IGLV2-11 POLR2G SUMO2 MT1HL1 HNRNPK HACD3 SYPL1 HSPA5 TRAM1 LNPEP TOMM20 OGT RACK1 RHOH ALDH5A1 PPP1CA ZRANB2 PSMC6 RPL17 NEAT1 YWHAZ
LAPTM5 RPSA TAGLN2 EVI2A EIF2S3 IGHV4-31 SRSF1 GPANK1 RPL9 MT-ND6 H2AZ1 RPL29 EEF1A1 ARPC4 JCHAIN ANP32A FTL LOC440983 UBC MAGOH STIP1 LYPLA1 SLC30A1 MT-ATP6 CFL1
LOC100507328 SUPT16H TCF4 DHX9 NME1 PTGES3 FOLR1 PPIB RPS3 GPI LOC728825 HSP90AB1 TMSB4X RPL8 RPS20 TMEM123 SLC7A5

Down-regulated or lower (383):
ACADM ACAT2 ACTN4 ADAR ADRM1 ADSL AFG3L2 AIMP2 AP2M1 AP3S1 APEX1 ARCN1 ARF4 ARHGAP17 ARPC1B ARPC3 ASF1B ASH2L ATIC ATP5F1B ATP5F1C ATP5MC1 ATP5ME ATP5PB ATP6V1F
ATXN10 BAG6 BASP1 BIK BOLA2 BRI3BP BTBD1 BTF3 BYSL BZW2 C11ORF48 CAP1 CAPZA1 CBX1 CCDC167 CCDC69 CCDC86 CCNH CCNI CCT3 CCT5 CCT8 CD53 CD74 CDC123
CDC20 CDC25B CDIPT CDK4 CDKN3 CFAP20 CHAC2 CHCHD10 CHCHD3 CHCHD4 CLPTM1L CLSTN1 CLTA CMC1 CMSS1 COPB1 COPS5 CORO1A COX6B1 COX7A2 CPSF7 CS CSE1L CSK CTDNEP1
CTPS1 CWC15 CYC1 CYCS CYFIP2 DARS1 DBF4 DBI DCAF6 DCK DDB1 DDX1 DDX18 DDX21 DDX39B DDX47 DERA DHX15 DKC1 DLEU1 DNAJC2 DNMT1 DOK3 DRG1 DYNC1I2
DYNLL1 EIF2A EIF2B1 EIF2S2 EIF3B EIF3CL EIF3D EIF3E EIF3H EIF3K EIF4A3 EIF4H ELL3 ELOC EMB ETF1 FABP5 FAIM FAM220A FAR2P2 FAU FBL FDFT1 FDPS FEN1
GMNN GNAS GNB2 GNG5 GNL2 GNL3 GNPAT GOT2 GPR160 GPR18 GTF2E2 GTF2IP1 HAUS1 HDAC1 HDGF HLA-C HLA-DPA1 HLA-DRB1 HLTF HMGA1 HNRNPA3 HNRNPAB HNRNPUL1 IARS1 IARS2
IDI1 IMMT IRAG2 ISCU KARS1 KGD4 KHDC4 KPNB1 LAMTOR1 LAMTOR5 LASP1 LSM6 LSM7 LYAR MAK16 MALSU1 MAT2A MBD2 MDH1 ME2 MEA1 METAP2 MFAP1 MIR1244-3 MKNK2
MRFAP1 MRPL15 MRPL16 MRPL21 MRPL22 MRPL27 MRPL3 MRPL34 MRPL36 MRPL48 MRPS21 MRPS30 MSMO1 MT-ND4 MYBL2 MYD88 MYL12B MZT2A NACA NAPSB NARS1 NAT10 NDUFA1 NDUFA12 NDUFA13
NDUFA3 NDUFAF3 NDUFAF4 NDUFB10 NDUFB11 NDUFB5 NDUFB9 NDUFC1 NDUFS3 NELFCD NLRC3 NOL7 NOP10 NOP2 NOP58 NPIPB5 NSA2 NSUN2 ODC1 OIP5-AS1 OST4 P2RY8 PA2G4 PABPC3 PARP1
PCBP1 PCNA PDCD10 PEBP1 PFDN1 PFDN2 PFN1 PHB2 PIK3AP1 PITPNB PKD1P1 PKM PLK1 PMPCB PNOC PNP PNPT1 POLR2H POLR2L POM121C POP7 PPA1 PPM1G PPP1CC PPP1R18
PPP1R8 PPRC1 PRC1 PRKAR2B PRPF19 PRPF8 PSMA6 PSMA7 PSMB4 PSMB5 PSMD14 PSME2 PSMG1 PSMG2 PTDSS1 PTS PTTG1 PUS7 QARS RAB5IF RAB6A RAC1 RAC2 RAD23A RAN
RARS1 RBM38 RCC2 RFC4 RFTN1 RNPS1 RPF2 RPL24 RPL26 RPL36 RPL7L1 RPS15 RPS18 RPS26 RPS28 RRS1 RTRAF SASH3 SCNM1 SDHA SDHAP1 SEC31B SET SF3B2 SIAH2
SLAIN1 SLC25A32 SLC25A5 SMARCA4 SMIM15 SMNDC1 SNHG1 SNHG6 SNRPA SNRPA1 SNRPD2 SON SORL1 SPCS1 SRM SRP19 SRP54 SRP68 SRRT SRSF9 SSB SSBP1 SSRP1 STARD7 STAU1
TACC3 TAF9 TBC1D4 TCERG1 TCL1A TERF2IP THAP12 THOC1 TIMMDC1 TMA7 TMEM258 TNFRSF17 TOMM40 TOMM6 TOMM7 TOMM70 TOP1 TPX2 TRIM28 TRIP13 TSLIG1 TUBA1C TUBA4A TUBB3 TUBB4B
TUBG1 TUFM TXNDC5 UBA1 UBA52 UBE2C UBE2D2 UBE2R2 UBE2T UBL5 UBP1 UCHL3 UCP2 UFC1 UGP2 UQCRC1 UQCRFS1 UTP4 UXT VDAC2 VPREB3 WASF1 WASF2 WDR12 WDR82
XPO6 YBX1 YTHDF1 YTHDF2 YWHAB ZCRB1 ZNF385B ZNF706
